Set: atorvastatin 48 hrs GSE63427 mcf7:479
Species: Homo sapiens
Database: Enrichr library MCF7 Perturbations from GEO
Study: GSE63427
Set type: genes differentially expressed in MCF7 cells after a perturbation
Resource: http://www.ncbi.nlm.nih.gov/geo/

Up-regulated or higher (303):
PSMA6, RPS16, WBP2, SARNP, TMEM256, INSIG1, RNF181, SHISA5, CYB5B, PRDX6, SQLE, H2BC21, RPL15, GLUD1, LGALS1, MUC1, H2AC20, ZNF674, NDUFB2, NSDHL, IDI1, EVL, RPL19, SPTSSB, TMEM238,
SQSTM1, RACK1, TMEM106C, EIF3G, PSMB4, EIF3E, DPYSL2, THEM6, NDUFB10, RRP36, KRT19, RPL39, EDF1, TXN, IFI6, PFDN5, ATP5PB, PGRMC1, CDKN1A, PTPN1, RAB11A, IFITM3, CEP15, MVD, VMP1,
POLR3GL, EEF1A2, SEPHS2, NUCB1, KRTCAP2, TMEM179B, UBC, TGFBI, TMEM59, MSRB1, COX6B1, RPL13AP3, IST1, PDXDC1, PRXL2A, TXNIP, FAM50A, ULK1, ECHS1, ACLY, RPS5, HES6, CAP1, RHOB, COX6A1,
IFI27, WDR6, RPS27, STC2, SAT1, DDOST, TFF3, COX7C, THOC7, SERPINA3, HMGCR, SEPTIN9, FAM174B, RPS24, AIF1L, C5orf15, SSBP1, RAMP2-AS1, RPS17, NOP53, HINT2, TIMP1, EZR, MRPL51, ARL2,
PNPT1, PTOV1, BCL2L13, RPS9, ACAT2, LXN, TRIB3, SPINT2, CLDN3, ISG20, GPD1L, MYL6, ECH1, AGR2, CTDSP2, IER3, TBCA, RPL41, VAMP8, H2AC19, BTG1, ATP6V0E1, BEX3, MTCH1, CEACAM6,
RPLP2, ARL6IP5, RPS15, HSBP1, ERBB3, STARD10, CTSL, H2BC5, EIF1, TMED3, RPL12, PSAP, H2AJ, TFF1, ELOVL6, S100P, CD24, RHOC, ATP6AP1, S100A10, RPLP1, SCD, CLIC3, BRD2, POLR1D,
RPL36AL, CDK5RAP3, CDH1, H1-2, MFGE8, RTRAF, LSS, COX8A, NDUFB11, DDIT4, H2BC12, CYP51A1, KLF2, CCNI, SOD1, IDH1, FOXA1, GHITM, RN7SL1, RPL13AP6, MIF, OAZ1, KHDRBS1, H2AC18, TRAPPC2L,
RPS26P11, HSPB1, XBP1, MYL12B, HMGCS1, TMEM205, PCBP1, MKRN1, SH3GLB2, DBI, ACSS2, VEZF1, CLIC1, FADS1, BLVRA, QPRT, P4HB, JTB, SLC25A1, JUND, SGSM2, SCYL1, SMIM14, PRSS8, RHOBTB3,
EPB41L4A-AS1, CELSR2, PRDX5, RPL3, MYO5C, SCARB2, SELENOW, SERPINB1, LTA4H, RAB5B, RPS20, COX6C, RNASET2, GATA3, NPC2, TLE1, PHPT1, FDFT1, RRP7BP, PDE4C, MSMO1, TMSB10, RPL7, LIPA, SLC29A2,
TMBIM6, TRAM1, ORC6, NEU1, TM7SF2, OCIAD1, FKTN, MYL6B, MX1, RPS25, SNORA12, TCF25, DHCR24, IL18, RPS14, LRP10, SSR4, CPNE3, KLF6, ST6GALNAC2, MLPH, MAGED1, LPIN1, PSMA5, GDF15,
TRAPPC6A, SERF2, CETN2, RDH11, SPSB3, ATP9A, ZNF14, RPL11, RAB25, MGST3, LDLR, DHCR7, AARS1, COX7A2, RNA28S5, IFIT1, TUBA1B, LAMTOR5, LAMTOR4, TAX1BP1, PLA2G10, ISG15, QARS, SNORD13, RPL5,
TMEM97, NQO1, NBPF9, EBP, JUN, LRRC74BNL, REEP5, FASN, ALDOC, PDXK, GSE1, RPL21, PGD, FDPS, S100A13, CRABP2, SEC61B, CST3, CSTB, AKR1C3, TACSTD2, PTPRK, IMPDH2, ROCK2, CDK2AP1,
EIF4A2, MXD4, NDUFB5

Down-regulated or lower (297):
ACKR3, ACP1, ACTB, ACTG1, ADISSP, ADRM1, AKR7A2, AMY1C, ANP32B, ANXA2P2, AP2S1, ARHGAP27P1, ARL6IP1, ARPC1A, ATAD2, ATIC, ATP5F1A, ATP5F1B, ATP5MF, ATP5MG, ATP5PD, AURKA, BAMBI, BASP1, BCYRN1,
BMI1, BOLA3, BOP1, BUB3, CA12, CALM1, CALM3, CARM1, CCN5, CCNA2, CD81, CDC20, CDC26, CDC37, CDC45, CDK1, CDK4, CDKN3, CENPB, CENPN, CEP55, CHCHD2, CHURC1, CKS2, CLINT1,
CMC2, CMSS1, COX5A, CSE1L, DARS1, DAZAP2, DCXR, DDX18, DDX21, DDX5, DEK, DKK1, DNAJC9, DYNLL1, E2F2, EBNA1BP2, ECT2, EEF1A1, EIF4A1, ELOC, ENO1, ENY2, F2R, FAF2, FANCI,
FAU, FKBP4, FLJ43681, FSCN1, GDI2, GGA1, GINS2, GLO1, GTF3A, GTPBP4, H2AZ1, HACD2, HDAC2, HDDC2, HES4, HINT1, HMGB2, HNRNPA1P33, HNRNPAB, HNRNPH1, HPRT1, HSP90AA1, HSP90AB1, HSP90B1, HSPE1,
HSPH1, IFITM2, ILF2, IMP4, INTS2, IRX3, ISOC1, KPNA2, KPNB1, KRT8, KRT80, LAGE3, LAIR1, LAPTM4B, LDHA, LSM3, LSM4, LY6E, MAD2L1, MCM7, MCUB, MDH2, MED6, METAP2, MGP,
MRFAP1, MRPL11, MRPL21, MRPL23, MRPL3, MRPL33, MRPS18C, MRPS6, MSH3, MSH6, NBN, NCBP1, NCOA4, NDUFB8, NDUFB9, NDUFS3, NDUFS8, NDUFV1, NFKBIA, NMD3, NME1, NME1-NME2, NOP58, NRAS, NUCKS1,
NUP62, NUP88, NXT1, OXR1, PA2G4, PABPC1, PARP1, PAWR, PCP4, PDCD7, PFN1, PGK1, PHGDH, PJA2, PNPO, POLR2G, POTEF, PPIAL4A, PPM1D, PPP1CC, PPP2CA, PPT1, PRC1, PRDX1, PRELID1,
PRKAR1A, PRMT6, PRPF4, PRR14, PSMB1, PSMB7, PSMC1, PSMC2, PSMC3, PSMC5, PSMD12, PSME2, PTBP1, PTGES2, PTMA, PTPN11, PTTG1, PUF60, RAB5IF, RANBP1, RBM14, RBM25, RING1, RNU6-15P, RPA3,
RPF2, RPL10A, RPL13AP20, RPL13AP5, RPL17, RPL18, RPL18A, RPL23, RPL27A, RPL30, RPL31, RPL35, RPL37A, RPL38, RPL4, RPL6, RPL7A, RPL8, RPL9, RPLP0, RPP21, RPS11, RPS13, RPS2, RPS21,
RPS27A, RPS28, RPS3, RPS6KB1, RPS8, RPSA, RRM1, RTF2, SAE1, SDHD, SEMA3C, SET, SF3A3, SFPQ, SHISA2, SLC25A39, SLC39A6, SLC44A1, SLC7A5P2, SLIRP, SNF8, SNHG1, SNRPA1, SNRPB, SNX27,
SPC24, SPIN4, SRRM1, SRSF1, SRSF2, SRSF6, STK26, STK3, STK4, STRAP, STRN3, SUMO3, SYNCRIP, TBCB, TFRC, TMA7, TMEM258, TMEM64, TMX1, TOMM40, TPI1, TPI1P2, TPT1, TRA2B, TSPAN13,
TUBA1A, TUBA1C, TUBB, TUBD1, TYMS, UBE2E1, UBP1, UBXN4, UQCRBP1, UQCRFS1, UQCRHL, UQCRQ, VDAC1, VPS29, VPS35, WDR83OS, XXYLT1, YBX1, YBX3, YWHAH, YWHAQ, ZNF511
